Organism: Mus musculus
Source: KEA3, kinase perturbations GEO library
Content: genes that change after a single kinase is perturbed (GEO study)

Genes (298):
Selenoh, Abhd4, Ackr3, Aga, Akr1a1, Akr1c14, Aldh1a2, Ampd3, Angptl7, Anxa4, Anxa8, Aqp1, Arl6ip5, Atox1, Atp1b1, Atp6ap2, Atp6v0c, B2m, Bax, Bcap31, Blvrb, C1ra, C1s1, C2, C3,
Cav1, Cav2, Cavin2, Cbr3, Ccl11, Ccl2, Ccl6, Ccl7, Ccl8, Ccn3, Ccn5, Ccnd1, Ccng1, Cd34, Cd47, Cd81, Cd9, Cdkn2a, Cdkn2b, Cemip, Ch25h, Clu, Col1a2, Col6a3, Comp,
Cops6, Cox6a1, Cox7a2l, Cp, Crabp1, Crabp2, Crip1, Crip2, Crtap, Cryab, Csf1, Cst3, Cst6, Ctsd, Ctsk, Ctss, Ctsz, Cxcl1, Cxcl12, Cxcl5, Cyb5a, Cyp2f2, D17H6S56E-5, Dap, Dclk1,
Dctn3, Dcxr, Ddit4l, Ddr2, Dnajc9, Dpt, Dpy19l1, Dpysl2, Dusp6, Ecm1, Eef1a1, Eeig2, Efemp1, Emc2, Emilin2, Emp1, Emp3, Enpp2, Ephx1, Erdr1x, Ero1a, Fat1, Fkbp9, Fmnl2, Fstl1,
Fth1, Ftl1, Ftl2-ps, Gas1, Gas6, Gbp2, Gga2, Ghr, Gja1, Glmp, Glrx5, Glul, Sap18b, Gm10269, Gm12481, Gm12508, H3f5, Il11ra3, Gm14419, Ubb-ps, GM20309, Ctxnd1, Gm3150, Gm8225, Gm8615,
Gng10, Gns, Gpnmb, Gpx1, Gpx4, Gpx8, Grn, Gsdmd, Gsn, Gsta4, H2-D1, H2-K1, H2-L, Hacd4, Hcfc1r1, Hexa, H2ac23, Hmga1b, Hmga2, Hmgn3, Hopx, Hp, Hsp90b1, Icam1, Ifi27,
Ifitm3, Igfbp6, Il1rl1, Insig1, Itga6, Itgbl1, Itm2b, Itm2c, Jun, Kcnn4, Kitl, Klf4, Lamp1, Laptm4a, Lcn2, Lgals1, Lgals3bp, Loxl3, Lrrc58, Ly6c1, Ly6a, Lyz1, Lyz2, Map2k3, Mbnl1,
Meox2, Mgp, Mgst1, Mmp12, Mmp2, Mmp23, Mrps6, Mt1, Mt2, Mxra8, Myl12b, Ndn, Ndrg4, Ndufa13, Ndufa3, Nenf, Nfix, Nfkbia, Niban1, Nme2, Npc2, Nqo1, Oaz1, Oaz1-ps, Ogn,
Pabpc1, Park7, Pcbp1, Pcolce, Pcolce2, Pdlim2, Pebp1, Penk, Pfn2, Pgd, Phlda3, Plpp1, Plpp3, Pmp22, Poglut3, Prdx1, Prg4, Prl2c2, Prnp, Psap, Psmb10, Psme1, Psme2, Ptprf, Rab32,
Rbpj, Rnh1, Rpl10, Rpl17, Rpl18a, Rpl23a, Rpl26, Rpl27a, Rplp1, Rps11, Rps16-ps2, Rps23, Rps25, Rps27l, Rps28, Rps29, Rps3a1, Rps5, Rspo2, Rtp4, S100a10, S100a13, S100a16, S100a4, S100a6,
S1pr3, Saa3, Sash1, Scara3, Selenom, Selenop, Selenow, Sema3c, Serf2, Serpinb6a, Serpine2, Serpinf1, Serping1, Sfrp2, Sh3bgrl3, Shisa5, Skp1, Slc30a4, Slc5a3, Snai2, Snx17, Spp1, Sptssa, Steap4, Sulf2,
Tapbp, Thbd, Thbs4, Timp2, Timp3, Tiparp, Tkt, Tlr2, Tmem176a, Tmem176b, Tmem45a, Tnfaip2, Tob1, Txndc15, Ugt1a10, Uqcrfs1, Uqcrh, Vcam1, Vegfd, Vim, Vkorc1, Wfdc17, Xdh

Set: RPS6KA3 KO MOUSE GSE52992 SAMPLE 2894
